CRCGN015_MCF10A.WT.HP_24H:F08
Homo sapiens, Harmonizome dataset Carcinogenome Chemical Perturbation Carcinogenicity Signatures

hexachlorocyclopentadiene 33.82 um perturbation at 24 h in MCF10A.WT.HP (Carcinogenome)

Set type: small molecule perturbation
Association: gene-small molecule perturbation associations by differential expression of gene following small molecule perturbation
Measurement: gene expression by L1000 assay

Increased expression (105):
- LGMN (legumain)
- SLC5A6 (solute carrier family 5 member 6)
- ST3GAL5 (ST3 beta-galactoside alpha-2,3-sialyltransferase 5)
- SPAG4 (sperm associated antigen 4)
- NISCH (nischarin)
- PPP1R13B (protein phosphatase 1 regulatory subunit 13B)
- STK10 (serine/threonine kinase 10)
- SRC (SRC proto-oncogene, non-receptor tyrosine kinase)
- MKNK1 (MAPK interacting serine/threonine kinase 1)
- LYN (LYN proto-oncogene, Src family tyrosine kinase)
- AGR2 (anterior gradient 2, protein disulphide isomerase family member)
- YTHDF1 (YTH N6-methyladenosine RNA binding protein F1)
- TSPAN6 (tetraspanin 6)
- C5 (complement C5)
- AMDHD2 (amidohydrolase domain containing 2)
- WIF1 (Wnt inhibitory factor 1)
- NOL3 (nucleolar protein 3)
- KIT (KIT proto-oncogene, receptor tyrosine kinase)
- BCL2 (BCL2 apoptosis regulator)
- LUC7L (LUC7 like)
- VAPB (VAMP associated protein B and C)
- ELAPOR1 (endosome-lysosome associated apoptosis and autophagy regulator 1)
- RYR3 (ryanodine receptor 3)
- SLC6A11 (solute carrier family 6 member 11)
- HOXA6 (homeobox A6)
- SORBS1 (sorbin and SH3 domain containing 1)
- CAPN6 (calpain 6)
- PLEKHJ1 (pleckstrin homology domain containing J1)
- TERT (telomerase reverse transcriptase)
- PRR7 (proline rich 7, synaptic)
- MSRA (methionine sulfoxide reductase A)
- GRB10 (growth factor receptor bound protein 10)
- VASH2 (vasohibin 2)
- MSX1 (msh homeobox 1)
- PKD2L1 (polycystin 2 like 1, transient receptor potential cation channel)
- NFATC3 (nuclear factor of activated T cells 3)
- CHRNA10 (cholinergic receptor nicotinic alpha 10 subunit)
- SYK (spleen associated tyrosine kinase)
- MTUS2 (microtubule associated scaffold protein 2)
- MAFK (MAF bZIP transcription factor K)
- SLC12A7 (solute carrier family 12 member 7)
- ARHGAP26 (Rho GTPase activating protein 26)
- KIF25 (kinesin family member 25)
- UPK3A (uroplakin 3A)
- CD8B (CD8 subunit beta)
- NLGN1 (neuroligin 1)
- PHF13 (PHD finger protein 13)
- SGCB (sarcoglycan beta)
- MYOC (myocilin)
- KLRC4 (killer cell lectin like receptor C4)
- TNFRSF1B (TNF receptor superfamily member 1B)
- DRC4 (dynein regulatory complex subunit 4)
- KLHL29 (kelch like family member 29)
- GABRP (gamma-aminobutyric acid type A receptor subunit pi)
- SULT1B1 (sulfotransferase family 1B member 1)
- CAND2 (cullin associated and neddylation dissociated 2 (putative))
- MLEC (malectin)
- SOX17 (SRY-box transcription factor 17)
- TESC (tescalcin)
- KLHDC4 (kelch domain containing 4)
- NFKBIE (NFKB inhibitor epsilon)
- TIMM22 (translocase of inner mitochondrial membrane 22)
- DPF3 (double PHD fingers 3)
- CSN1S1 (casein alpha s1)
- DNAH7 (dynein axonemal heavy chain 7)
- PFKFB4 (6-phosphofructo-2-kinase/fructose-2,6-biphosphatase 4)
- MYBPC1 (myosin binding protein C1)
- NELFCD (negative elongation factor complex member C/D)
- SLC66A3 (solute carrier family 66 member 3)
- USP18 (ubiquitin specific peptidase 18)
- A2M (alpha-2-macroglobulin)
- PI15 (peptidase inhibitor 15)
- CCDC106 (coiled-coil domain containing 106)
- ADISSP (adipose secreted signaling protein)
- EPCIP (exosomal polycystin 1 interacting protein)
- FPGS (folylpolyglutamate synthase)
- PACSIN3 (protein kinase C and casein kinase substrate in neurons 3)
- ACSL5 (acyl-CoA synthetase long chain family member 5)
- SNTB2 (syntrophin beta 2)
- ABCB1 (ATP binding cassette subfamily B member 1)
- RAPGEFL1 (Rap guanine nucleotide exchange factor like 1)
- PZP (PZP alpha-2-macroglobulin like)
- MEOX2 (mesenchyme homeobox 2)
- MNMIP1 (manchette microtubule inner protein 1)
- PDZK1 (PDZ domain containing 1)
- SPRY4 (sprouty RTK signaling antagonist 4)
- LOC122526780 (uncharacterized LOC122526780)
- CTNNA2 (catenin alpha 2)
- KLRC4-KLRK1 (KLRC4-KLRK1 readthrough)
- EYA1 (EYA transcriptional coactivator and phosphatase 1)
- ACE (angiotensin I converting enzyme)
- HLA-DMA (major histocompatibility complex, class II, DM alpha)
- KCNA4 (potassium voltage-gated channel subfamily A member 4)
- CGB8 (chorionic gonadotropin subunit beta 8)
- SPG7 (SPG7 matrix AAA peptidase subunit, paraplegin)
- STUM (stum, mechanosensory transduction mediator homolog)
- TLR4 (toll like receptor 4)
- FLT4 (fms related receptor tyrosine kinase 4)
- PLEKHO1 (pleckstrin homology domain containing O1)
- ABCB4 (ATP binding cassette subfamily B member 4)
- LPCAT1 (lysophosphatidylcholine acyltransferase 1)
- FRS2 (fibroblast growth factor receptor substrate 2)
- EYA4 (EYA transcriptional coactivator and phosphatase 4)
- TLE4 (TLE family member 4, transcriptional corepressor)
- MMP26 (matrix metallopeptidase 26)

Decreased expression (41):
SLC25A46, S100A8, MSMO1, HMGCS1, MRPS2, SCYL3, PFN1, UBE3C, PSMG1, DNAJA3, UFM1, REEP5, CD44, TMEM267, PPP1R26, CAB39, NFKBIA, UCK2, SH3D19, STN1, PRKRA, KLHL12, CREG1, PPA1, IMP4,
COQ4, SUSD6, CCDC6, FTSJ1, CYP51A1, MAPKAPK3, STAMBP, BASP1, COMMD3, FKBP14, DCTN6, TKT, SMARCAL1, VAMP7, DEFB1, NELFB
